Gene list: AP-26113
Species: Homo sapiens
Database: Enrichr library LINCS L1000 Chem Pert Consensus Sigs
Set type: genes differentially expressed after treatment with a drug or compound
Resource: https://maayanlab.cloud/sigcom-lincs/#/Download

Up-regulated or higher (240):
MAGED2, LXN, LY6E, PTCH1, FILIP1L, CDSN, PCMTD2, RAPGEF2, TUBA1A, JADE1, CPE, FNBP1, IMPDH2, GAS1, PNRC1, RTN2, SLC1A1, STK10, BTN3A3, TPP1, OBSL1, ICA1, RFX5, CD9, KRT23,
NPY1R, SLC38A2, WDTC1, PUF60, IARS2, SNX1, GOLGA8H, IRS2, SERPINB6, BEX1, TM9SF3, SH3BGRL, DEGS1, TRIM8, WDR45, SPRY1, S100P, CCDC92, YPEL5, TMT1A, ZBTB20, EIF1AY, ARG1, PYCARD, CCN2,
TMEM50A, CALCOCO1, VNN1, ZMYND8, COBL, ZBED1, PRKCH, LAT2, NPTX2, MOAP1, AHR, IRF7, HNRNPH2, MMP7, ADGRG2, TMEM45A, MX2, MTUS1, KLK11, TST, FLG, HDAC6, PDGFD, SCNN1A, LRIG1,
C2CD5, ADD3, OAS1, KBTBD2, NVL, HPGD, BTG2, CD81, CRIP1, PRUNE2, CXCL12, NBR1, HECA, RAP1GAP2, PLSCR4, THBS2, TRAPPC6A, MVP, TSPAN13, ERBB3, BCAM, HSD17B11, ABLIM1, PON3, ESR1,
SP110, ALDH5A1, FBP1, TMX4, CTNND1, CALML5, XYLT1, ANXA4, IFI6, KLK8, DNAJC12, MARF1, ETFB, IFI27, CFB, DPYSL2, OAS3, POF1B, ABCC3, ABAT, TCIM, SMPDL3A, HBP1, APOLD1, RPS4Y1,
KRT2, NME3, NCOA2, HMG20B, KLK5, GMFG, ADGRG6, SEZ6L2, SPATA20, PDCD4, TMPRSS3, ICAM2, CPT1A, LY75, CST1, CSGALNACT1, ID4, SFXN3, CDK5RAP3, GREM1, DSC1, CLC, DSG1, CCNG2, NPIPA1,
PINK1, KRT14, ITGAV, CXCL14, ILK, KDM5D, RASSF2, SCAND1, WDR13, CP, VPS13C, WBP1L, LEPROTL1, AGTR1, C1RL, RBM8A, PQBP1, RAPGEF4, ITPRID2, HIP1R, IGF1R, SCGB1D2, ATP5MC2, MANSC1, PIK3IP1,
SSBP2, QPCT, KRT1, CPM, MACF1, FOXO4, GRAMD1C, ORAI3, VPS35L, RAI2, CDIPT, TNS3, SIDT2, TAPBP, NNMT, HAL, BCL3, SPON2, CBR4, SCGB2A1, RAP1GAP, ERBB2, AZGP1, JUP, TIPARP,
SCGB2A2, PBX1, ACADVL, SST, LPIN2, HGSNAT, SORL1, MFAP5, CDKN1B, PON2, FAM8A1, NR3C1, SLC12A2, SIGIRR, RET, ELF1, BST2, NUMA1, VAMP1, SCUBE2, RELB, NPIPB3, GPX4, SERPINB9, P4HTM,
CLEC11A, KLHDC2, RAB5B, SLC35E2B, TM4SF4, GRN, TXNIP, RABAC1, SLC67A1, ERG, SLC39A6, AQP3, APOD, HOPX, IFITM2

Down-regulated or lower (245):
ABHD11, ACE2, ACOT7, ACTC1, ADORA2B, ADRB2, AGPAT5, AK1, AK4, AKAP12, AKR1C2, ALDH1A2, ALDH1A3, ALDH3A1, ANP32E, AQP4, ARPC1A, ARPP19, ATAD2, ATP6V0E2, AUNIP, B4GALT5, BAD, BAG2, BIK,
BIN1, C1QA, CAMSAP1, CCDC86, CCNA2, CCNC, CD14, CD163, CDC25A, CDC45, CDC6, CDK1, CEBPG, CENPU, CETN2, CHAF1B, CHCHD3, CHEK1, CHORDC1, CHST2, CKB, CLCA4, CNN3, COL2A1, COL6A3,
COMMD10, COPS4, CORO1C, COTL1, CPVL, CSE1L, CSTA, CTNNAL1, CTSB, CTSZ, CXCL13, DCBLD2, DKK1, DLD, DNAJA2, DUOX2, DUS4L, E2F2, EFNB2, EIF4G1, EIF5, EMX2, ENC1, EPHB2, ETS1,
F3, FAM171A1, FGFBP1, FGL2, FOSL1, GABPB1, GALNT3, GBP1, GCLM, GINS2, GLIPR1, GLO1, GLRX2, GLRX3, GLUL, GPC3, GPI, GPR88, GPRC5A, HIRA, HLA-DQA1, HMOX1, HPRT1, HS3ST1, HSPA14,
HSPA6, HSPD1, HSPE1, HSPH1, IDH2, IDH3A, IDO1, IFRD1, IL13RA2, IL33R, IL6, IRF8, ITGAE, KCNG1, KPNA3, KRT13, KRT19, KRT5, KRT6A, LAMB1, LAP3, LDHB, LIPG, LMO4, LOX,
LPXN, LSS, MAD2L1, MAPK9, MCM10, ME1, MICAL2, MLF1, MMP12, MMP3, MRPL12, MRPL3, MRTO4, MS4A6A, MSMO1, NAPG, NBL1, NCBP1, NCLN, NDC1, NIP7, NKX3-1, NPM3, NSDHL, NUP155,
NUP205, NXN, OAT, ODC1, OGFRL1, ORC5, P2RY2, P4HA2, PAICS, PARL, PCNA, PDAP1, PDSS1, PDXK, PEA15, PFN2, PIGR, PITX1, PLA2G2A, PLAU, PLEK2, PLOD2, PLTP, POLE2, POLR2I,
POMP, POPDC3, PPP6C, PRKAG2, PRMT1, PSMB3, PSMD12, PSMD14, PSMD3, PSTPIP2, PTBP3, PUS7, RAB5IF, RAD23B, RALA, RANBP1, RAP1GDS1, RFC2, RNASE6, RPL26L1, RTCA, RUBCNL, RUVBL2, S100A2, S100A8,
S100A9, SCGB1A1, SDHAF3, SERPINA3, SERPINH1, SERTAD2, SFN, SH3GL3, SKP2, SLC1A3, SLC26A3, SLN, SMAGP, SMC2, SOX9, SPATS2L, SRC, SRP72, SRPX2, STAR, SYNCRIP, TBC1D2, TBP, TDP1, TFRC,
TGM2, TIMM17A, TIPIN, TMEM158, TMEM38B, TMEM70, TNC, TOMM34, TTK, UBE2S, UCHL1, UCHL5, UFD1, VBP1, WDR12, WSB2, YAP1, YME1L1, ZBTB18, ZNF473
